Gene set: AD-70-TH82_0.01uM
Species: Homo sapiens
Database: Harmonizome dataset NIBR DRUG-seq U2OS MoA Box Gene Expression Profiles
Description: Dose=0.01uM, (4R)-2-amino-4-(4-fluoro-3-(2-fluoropyridin-3-yl)phenyl)-4-(4-methoxy-3-methylphenyl)-1-methyl-1H-imidazol-5(4H)-one, beta-Secretase 1 (BACE1) Inhibitors targeting BACE1 (Novartis, 45488105)
Link: https://pubchem.ncbi.nlm.nih.gov/compound/45488105
Set type: drug perturbation
Association: gene-drug perturbation associations by differential expression of gene following drug perturbation
Measurement: gene expression by RNA-seq

Increased expression (1):
PDIA4
